# VEGF
Organism: Homo sapiens
Source: PROGENy, expression response to pathway perturbation

Most responsive genes, best first:
Up: KCNK10, CYTL1, EPN2, TMCC3, CDC37L1, CCM2, ZNF597, CRYM, P2RY14, ZNF347, CD93, AHRR, RGL1, SENP5, ZNF200, NKD2, BCAR3, LMO2, PLAA, RUBCNL, DGKE, ALKBH1, SAP30BP, NPTX1, IL21R, ZNF202, ASTE1, GPR68, BAALC, MFSD8, SAMSN1, CA13, NCBP3, MAD2L1BP, LPCAT1, LCN10, KIFBP, ZNF572, PPP2CB, TKTL1, LINS1, SFMBT1, MSANTD2, CYSLTR1, TRAF3, ERMN, SRFBP1, IRX1, ACP5, SLC23A3, E2F6, PARP15, ZNF234, ZNF594, DOK5, TMEM273, LRRC2, PPP1R16B, TMEM121B, ITPRIPL2, ZSCAN22, NCF4, INPP5A, ST8SIA5, CADPS, YAE1, TNFSF11, ACSL4, PDCD10, TP53RK, GNA12, KCNK12, ZSWIM3, OBI1, CLEC5A, CDK12, PARVB, ZNF547, ZNF786, AP1G1, REN, GOSR2, ZNF322, C17orf67, GPAT3, NDUFA12, CWC22, IL18RAP, RRP7BP, RGMB, AGO2, DNAJC24, MED18, ZNF526, ZNF267, ZNF830, MYB, KPNA1, GZMB, AGPAT4-IT1, CTTNBP2NL, BCDIN3D, THBD, CCR6, ZNF2, RAB14, HAS2, MFHAS1, TARS1, VGF, CARD10, CRYGS, IKBKB, SLC22A4, RALA, WDR89, RYBP, MFAP1, LRRC8C, TNFRSF11A, UTP25, ASB1, CISH, ZNF225, RPP38, ZNF584, TVP23B, BLZF1, PLEKHG1, CGRRF1, TMEM39A, LCN6, SOCS2, ENTPD1, FOXF1, LRRC8B, TBP, KLHDC4, IL4R, MFAP3, ANAPC10, PABIR1, FGF5, CASP3, TRBV27, SEC62, ZNF140, ZBTB9, LYSMD3, CAPN2, CCDC93, TFIP11, PITPNA, CHD7, TTC9C, C2orf42, FOXL1, DOCK4, ZFP82, PELO, GZMH, RFX8, TNFRSF18, VIRMA, ACVR2A, ARSG, LCMT2, ACTBL2, CASP8AP2, ALOX5AP, RIC8A, GTF2E1, DDHD1, FADD, PTRH2, RNF25, TGDS, AFG2B, KIN, PDE9A, TPBG, RUNX1, HCCS, ZNF516, ZNF513, MTERF3, ITGAL, HSP90AA2P, PUS3, ITPRID2, GPRIN3, TBC1D23, LEMD3, UBE2Q1, AKAP11, PLOD3, ZNF788P, IL1R1, ZC3HC1, GPR82, ZNF649, FBXO30, WDCP, RNFT1, ABRAXAS2, BET1, GPN2, NHLRC2, NABP1, ARCN1, MCTP2, CRK, SLC16A6, GSPT2, ZNF137P, YES1, PDXP, FAM199X, ANKRD40, BDP1, MED28, CDK17, ARL11, TRMT13, BANP, MED17, DOCK10, UCK2, LPIN1, CCDC127, TXNDC9, JAML, ESF1, PHAX, KBTBD8, NKIRAS1, CD109, ZNF583, MAN2A1, ZNF189, ZNF217
Down: CRACD, VWA8, NLGN1, NRG3, HTR1F, EPHA3, ZNF257, JCHAIN, PHACTR3, HACD4, VPREB3, NCKAP5, NID2, SCML4, XKR4, CPA6, PKHD1L1, ART4, VASH2, SPINK2, MYO3A, VPREB1, UNC5D, IGLL1, SMAD1, RORB, CCDC81, IRAG2, CD72, SRGAP2, PIEZO2, BEND4, GP5, ALDH1A1, SPAG6, NUDT19, ANKS1B, ZNF669, IMMP2L, C1QTNF4, PTCH1, ADGRD1, IKZF3, HMHB1, MZB1, CNR1, DCHS2, TTC28, XK, WNT16, ZNF415, SMCO3, CAMK4, ARL9, FAT1, CPVL, MYEF2, CSMD1, TMSB15B, LIPC, HOXD10, CCDC141, KIF26A, ANXA5, TRPC6, SLC38A4, SLFN13, GRIP1, SST, CAPSL, SLC25A43, TBX1, HECW1, MYOM2, EID3, STK33, APBA1, SCAI, TBX18, CRISPLD1, PLA2G1B, AASS, HDAC9, CATSPERE, TMEM150C, DPY19L2, MLIP, LDLRAP1, ZNF112, CD84, RLN2, FGF9, FHOD3, CFAP20DC, PCDH9, APBB3, FBXO25, PGM5, SNX22, ZAP70, BCHE, SNX10, ADD2, TRIL, KCNK17, PPP1R14A, IGHM, RUNX1T1, PRSS12, FBN2, HNRNPLL, KIF26B, CCBE1, SLC35E2A, JAKMIP1, TAFA5, CLEC11A, FLT3, AOX1, SNX29, PPM1E, ATG10, CDY1, PEX2, RPS27, NLGN4Y, ARHGAP28, FAM117B, PDXDC1, ACY3, ICA1L, PLXNA4, ODAD2, EBF3, ZNF135, C1QTNF3, PCNX2, GGTA1, TLR10, CHST6, FAM30A, BABAM2, FCRL5, SORBS2, CRIP1, ADAMTS18, RETN, FAM162B, KALRN, SIT1, SLC25A27, RASGEF1B, ULK2, ESX1, ANKDD1B, WASF1, RNF139, ARMH4, CACNB2, AR, RSPH4A, ATXN7L1, ZPBP, AK5, KAT6B, SVEP1, RGS2, TMEM9, TRO, ITGA8, PDE1A, GPR63, EFHC2, ROBO1, ITGA1, C12orf56, RASSF10, COL8A2, PRKCZ, ZNF711, DPT, ACTR3C, NPPC, CFAP337, ZBTB16, TTBK2, EPB41L5, RIMS1, TCF12, ADRB1, CDKN1C, LMO3, RNF103, PDCD4, MAF, MREG, PCCA, RAB11FIP1, ZNF394, ARHGEF18, C8orf82, GNLY, CD1E, BST1, CD1D, FMNL2, TBC1D5, MAGEF1, TRIM72, ZNF827, FAM24B, TBX5, ASXL1, EYA4, NELL2, ADAM33, POLL, STRBP, GUCY1A1, SYNPO2L, GSC, RBFOX2, ZNF280D, GPRASP3, NRXN2, TPK1, SEMA3G, MTX2, CNTNAP3, C4orf36, LINC01600, TCL1A, HSD3B2, NME5, FAM110C, TSPAN2, COX7A1, ITGA9, FGF13, KLHL1, CBX4, CUL9, ELL3, IMPG1, ILDR2, SERHL2, DTNB, BLK, TSPAN32, RCAN3, SPATA31H1, MTX3, NPW, XCL1, ZNF214, SEPTIN1, BLNK, INSR, DTX4